Organism: Homo sapiens
Source: Harmonizome dataset LINCS L1000 CMAP Chemical Perturbation Consensus Signatures
Set type: small molecule perturbation
Association: gene-small molecule associations by differential expression of gene following small molecule perturbation
Measurement: gene expression by L1000 assay

Increased expression (264):
GATD3, PIK3IP1, RMND5B, GTPBP8, ZNF580, PCGF2, RNFT2, PLA2G6, CHKB, MTG1, MT1HL1, RPH3AL, CIRBP, FAM193B, GCAT, COMMD4, ANAPC2, VPS51, KIAA0319L, SPATA20, PDK2, NT5DC2, LZTR1, NIPSNAP1, PHF21A,
ETFB, NKIRAS2, ARF3, VPS37B, FANCA, DENND2B, TBCD, SMARCD3, RTL8A, MAN2B1, BCL2L11, GTPBP1, TARBP2, ERI3, RTL8C, ZNF444, AHDC1, MUTYH, CFAP410, MZT2A, MT1E, LAGE3, ERCC1, TBC1D8, ATP5MC2,
COA3, MPST, NFYC, GPS1, ZBTB48, TMEM214, ZNF408, PTPN18, TBC1D16, TXN2, CNNM3, HOOK2, BANF1, GGA1, PFDN5, KLHDC4, NINJ1, MID1IP1, RPL32, HMG20A, BBLN, RWDD2B, CTDSP2, NEIL1, SMAD3,
TADA3, BORCS6, EIF3L, SFXN3, CYBC1, ATG4B, FAHD2A, PNKP, FIBP, AKIP1, DNAL4, YJU2B, MT1H, FAM174B, KLF9, NDRG3, ERAL1, PPP6R2, LRCH4, JUP, DNAJB2, HSPBP1, PTPN4, P3H4, MGAT1,
SNX11, MACROD1, ZNF821, THOC5, SLC38A7, MT1G, ACTMAP, AURKAIP1, NABP2, COPZ2, CDKAL1, DNPEP, SLC25A10, TPCN1, RAB13, ITPK1, BACE2, CAMKMT, SFI1, AMDHD2, GPX4, TNP1, DUSP22, SAP30BP, ZNHIT2,
TCEA2, SIGIRR, CIAO1, DNM1, MIS18A, SPATA6, PGAP6, MZF1, REX1BD, NDUFB7, REPIN1, SSX3, OGFOD2, YBX2, PDXK, SF3A2, TTLL3, MAPK8IP3, BIRC5, ABHD14A, SREBF1, RETREG3, RUVBL2, CEP70, SLC3A1,
UNC119B, FNDC4, TMEM184C, S100A13, OTUB1, CIAO3, VPS72, ZNF587, DNAJC4, LYRM4, GLB1L, MT1F, HCFC1R1, RENBP, INTS1, PRAF2, ANKZF1, SGSM2, GPR39, ACVR2A, MRGBP, TCIRG1, AP1G2, CSNK1D, ASB9,
PNPO, FAAP100, TAOK2, PIAS2, MILR1, IFNGR2, MMACHC, HMGN5, ARFGAP3, MYG1, GAS2L1, HOXB9, DDX41, OXLD1, MYH7B, VASH1, PDK4, GLB1, CHPF, TFDP3, RITA1, NPC2, INTS11, BCL3, ERBB2,
TUBG2, DNAJC22, SLC16A6, NINL, TNFRSF14, ICA1, VPS4A, NDUFA3, TMEM223, SUOX, MXD4, CSTPP1, CTIF, ART3, GRTP1, UBASH3A, HOXC10, FBXL18, NUDT1, FBXL15, NAGLU, PTCH2, CENPT, ALPK3, DEAF1,
VSIG10, ARPC4, SULT1A1, SENP3, ASB13, AKR7A2, F12, CSNK1G2, TSPAN9, LILRP2, MOK, MTMR14, PDSS2, TRIOBP, PLCB2, CD83, AGBL5, CD9, EPHX1, FBXL8, ABCA7, SCMH1, POLR2E, MXRA7, SMARCD1,
EFNA3, B4GALT7, CIB1, SPHK2, RAB26, ALDH1A1, G6PD, ARID5A, CD79B, RAB31, SLC37A4, MOSPD3, LRRC61, AMT

Decreased expression (292):
SMCHD1 UBE2A MTO1 MTDH SYPL1 PPP2CA EXOC6B PSIP1 FMOD TBX4 BAZ1A ISOC1 CALCB AVL9 TOP1 TUBB6 PFDN2 PPBPP2 FNBP1 ZBTB11 CCR4 FCHSD2 OR6A2 ZC3H13 FH
SOX17 RBBP6 ZFR NCBP1 MC5R OR1E1 DNAJA1 SPTLC1 RCOR1 PDE1B TXNRD1 CDC5L SLBP IFNA16 TRPC6 GM2A EFNA1 SEMA6D TMED5 ZFAND5 MARK3 IL33R DYNC1LI1 EPRS1 CEP55
PLCXD1 ITGB1BP2 CDK2 TAP2 RANBP6 ROCK1 CTAGE1 CD46 SIGLEC6 GCM1 HSPA9 SPDEF SLC2A9 LALBA IKZF3 RHOA IL4R FCGR1A ADCYAP1 KIF20B CAMK1G HTATSF1 TJP2 C9orf78 BNIP2
CRYZ EIF2S2 CCKAR NAA35 MED17 SKIC3 COPB1 TAS2R1 CHRM2 NARS1 SCGB1D1 UBE2D2 GDF10 IFNA7 PIK3R4 CAB39 IARS1 GLO1 ZNF510 TWF1 SMC2 MRPL3 OR11A1 CSN2 WAPL
BICD2 NOX3 SEL1L PRDM10 SLC24A2 CD200 CDC37L1 WNT2B NMBR PUM3 PGR STK38L MOGAT2 TMED10 CCT5 ADAMTS7 STAT1 GABBR2 EIF3J MOXD1 SLC27A6 PRDM4 PSMC2 SMARCA2 NTNG1
TAS2R16 CNR1 ZNF529 TSHB CDK17 RMI1 DNA2 TWSG1 MORC3 NPTN ADAM23 AQR TAP1 CDC50A KHDC4 CYCS MYO16 PSG6 XPOT MYOF IFNA17 CA1 CLIC4 DLGAP2 RGS17
RAVER2 GJB5 ANKS1B CTNNAL1 FBXW11 ARF4 EMC7 HSPA5 CNTRL MAP2K1 SENP6 CHD2 TMEM87A CCDC47 RAP2B ANP32E TOP2A EMC2 SNRK ETV7 LGR5 RAB2A FAM120A PDZD7 NDST4
CYP19A1 CCND3 EFNB1 USP53 LTN1 HSP90AB1 SLPI STAM CDH4 SECISBP2 ZNF135 UBE2G1 GOLGA5 EIF2S1 RHOT1 RCL1 GNAQ PANX1 BUB1B PSMC1 UBE3A MC4R API5 KCNMB3 JAK2
DNAJC13 GGCT CENPE AFF4 TGS1 DUSP11 LCOR CNOT8 IFNA10 IFNW1 PDS5A PSMA2 HIGD1A IFNA21 WNK1 GJA4 EBNA1BP2 MTHFD2 FANCE NUP153 KCNMB1 MCM6 SRPK1 IPO5 SCGB1D2
MAML3 H2BC12 GABPB1 CTLA4 WARS1 EIF4G2 GFM1 OR3A3 ENOPH1 MS4A2 PTTG1IP CDK13 N4BP1 PTGS1 PDIA3 SDHD KPNA2 NIPBL PICALM JAK1 SERPINB13 OSBPL11 IQGAP1 TAF7 PGK1
RAB6A CASK WASHC5 VDAC1 NPY5R FAT4 KISS1 TMEM35A HAND2 MOB1A CELF3 HLA-DOB CYP11B2 SDHB DCTD ZNF184 CSNK1G1 GYS2 SEMA4D CEP192 SLC38A2 ZNF835 MAS1 HNRNPC ZNF236
BMP5 RSRP1 RNF4 TREML2 ROCK2 SLC28A3 ST8SIA3 G3BP1 CHST2 NOL11 HPGD AHCTF1 SLCO1A2 ZNF174 URI1 OR10H3 ANKRD34C

Set: BRD-K69536411
